# LJP005 HA1E 24H-radicicol-1.11

Organism: Homo sapiens
Source: Enrichr library LINCS L1000 Chem Pert
Set type: genes differentially expressed after treatment with a drug or compound
Resource: https://clue.io/

Up-regulated or higher (94):
- ABAT (4-aminobutyrate aminotransferase)
- ABCG2 (ATP binding cassette subfamily G member 2 (JR blood group))
- ADGRG2 (adhesion G protein-coupled receptor G2)
- ADI1 (acireductone dioxygenase 1)
- AGAP1 (ArfGAP with GTPase domain, ankyrin repeat and PH domain 1)
- AGR2 (anterior gradient 2, protein disulphide isomerase family member)
- ANXA10 (annexin A10)
- APOL1 (apolipoprotein L1)
- ASS1 (argininosuccinate synthase 1)
- ATP9A (ATPase phospholipid transporting 9A)
- AURKA (aurora kinase A)
- B3GNT1
- BRD8 (bromodomain containing 8)
- CDC27 (cell division cycle 27)
- CITED2 (Cbp/p300 interacting transactivator with ED-rich tail 2)
- CLDN18 (claudin 18)
- CTSZ (cathepsin Z)
- DAPK1 (death associated protein kinase 1)
- DDIT4 (DNA damage inducible transcript 4)
- DDX3Y (DEAD-box helicase 3 Y-linked)
- DKK1 (dickkopf Wnt signaling pathway inhibitor 1)
- DLK1 (delta like non-canonical Notch ligand 1)
- EIF4B (eukaryotic translation initiation factor 4B)
- EPCAM (epithelial cell adhesion molecule)
- EPHX1 (epoxide hydrolase 1)
- FAM117A (family with sequence similarity 117 member A)
- FGFR2 (fibroblast growth factor receptor 2)
- FHL1 (four and a half LIM domains 1)
- FXR1 (FMR1 autosomal homolog 1)
- FZD5 (frizzled class receptor 5)
- GABARAPL1 (GABA type A receptor associated protein like 1)
- GDPD5 (glycerophosphodiester phosphodiesterase domain containing 5)
- GNA11 (G protein subunit alpha 11)
- GPC1 (glypican 1)
- GYG2 (glycogenin 2)
- HERC5 (HECT and RLD domain containing E3 ubiquitin protein ligase 5)
- HOOK2 (hook microtubule tethering protein 2)
- HSD17B11 (hydroxysteroid 17-beta dehydrogenase 11)
- HSD17B2 (hydroxysteroid 17-beta dehydrogenase 2)
- HSPA1A (heat shock protein family A (Hsp70) member 1A)
- HSPA8 (heat shock protein family A (Hsp70) member 8)
- HSPD1 (heat shock protein family D (Hsp60) member 1)
- HSPH1 (heat shock protein family H (Hsp110) member 1)
- JADE2 (jade family PHD finger 2)
- KIF20A (kinesin family member 20A)
- KRT19 (keratin 19)
- LAMA5 (laminin subunit alpha 5)
- LTF (lactotransferrin)
- MAGED1 (MAGE family member D1)
- MAOA (monoamine oxidase A)
- MBNL2 (muscleblind like splicing regulator 2)
- MINK1 (misshapen like kinase 1)
- MUC5B (mucin 5B, oligomeric mucus/gel-forming)
- MYBPC1 (myosin binding protein C1)
- MYO5C (myosin VC)
- MYO6 (myosin VI)
- NISCH (nischarin)
- NPY1R (neuropeptide Y receptor Y1)
- ORM1 (orosomucoid 1)
- OSBPL1A (oxysterol binding protein like 1A)
- P3H2 (prolyl 3-hydroxylase 2)
- PAK4 (p21 (RAC1) activated kinase 4)
- PCP4 (Purkinje cell protein 4)
- PDE4DIP (phosphodiesterase 4D interacting protein)
- PIK3R3 (phosphoinositide-3-kinase regulatory subunit 3)
- PIP5K1B (phosphatidylinositol-4-phosphate 5-kinase type 1 beta)
- PLAAT3 (phospholipase A and acyltransferase 3)
- PRG2 (proteoglycan 2, pro eosinophil major basic protein)
- PROM1 (prominin 1)
- PRUNE2 (prune homolog 2 with BCH domain)
- PTK2B (protein tyrosine kinase 2 beta)
- PTPRN2 (protein tyrosine phosphatase receptor type N2)
- RBP4 (retinol binding protein 4)
- RNF103 (ring finger protein 103)
- SFTPA2 (surfactant protein A2)
- SLC2A10 (solute carrier family 2 member 10)
- SLPI (secretory leukocyte peptidase inhibitor)
- SPR (sepiapterin reductase)
- SRC (SRC proto-oncogene, non-receptor tyrosine kinase)
- SULT1A1 (sulfotransferase family 1A member 1)
- SYNM (synemin)
- TBC1D8 (TBC1 domain family member 8)
- TDRD7 (tudor domain containing 7)
- TFF2 (trefoil factor 2)
- TNNC1 (troponin C1, slow skeletal and cardiac type)
- TNNT1 (troponin T1, slow skeletal type)
- TSPAN13 (tetraspanin 13)
- TSPYL5 (TSPY like 5)
- UTP14C (UTP14C small subunit processome component)
- VNN1 (vanin 1)
- WFS1 (wolframin ER transmembrane glycoprotein)
- YKT6 (YKT6 vesicular SNARE protein)
- ZMYND8 (zinc finger MYND-type containing 8)
- ZSCAN18 (zinc finger and SCAN domain containing 18)

Down-regulated or lower (147):
ACLY, ADAM12, ADGRG1, AGA, ALDH1A3, AMDHD2, AMMECR1, ANPEP, ASPN, ATP5MC1, BGN, BIRC3, C1QTNF3, CALML5, CCL19, CCL2, CCR7, CD24, CD27, CD59, CDH2, CEP170, CFLAR, CNN3, COL10A1,
COL11A1, COL14A1, COL1A1, COL5A1, COMP, COPS7A, CPA3, CPE, CRABP2, CXCL12, CXCL14, CYP1B1, CYTH1, DACT1, DPYSL3, DSE, EGR1, EIF1AX, EIF5A, ELK3, EPHA3, EPHB2, EREG, FABP5, FAP,
FBN1, FOSL1, FOXO3, GFPT2, GGH, GRB10, GREM1, GTPBP8, HIF1A, HMOX1, HOXA10, IER3, IGFBP3, IGHM, IGKV4-1, IGLJ3, IL32, IL7R, INHBA, INSIG1, ITGAV, ITK, JAG1, JPT1, KHDRBS3,
KLF4, KLF7, KRT1, LEF1, LEPROTL1, LGALS3, LIF, LMCD1, LOX, LOXL1, LRRC15, LRRC17, LUM, MAN1A1, MARCKS, MFAP2, MFAP5, MMP2, MMP3, MOK, MSMO1, MT1X, MTSS1, MYC, NETO2,
NOP16, NREP, PDZK1IP1, PEA15, PHLDA1, PLAT, PLAU, POLD4, POU2AF1, PRRX1, PTPRZ1, ROBO1, RRAS2, RRS1, RUNX1, SATB1, SATB2, SEMA3C, SERPINB3, SERPINB4, SERPINE1, SERPINE2, SFRP4, SGPL1, SLC5A6,
SMAD1, SNAI2, SOX9, SPOCK1, SPTLC2, SQLE, STK17A, TARBP1, TAX1BP3, TCTA, TGFBI, THBS1, THBS2, TMEM158, TMEM176B, TNC, TNFAIP6, TRBC1, TUBB2A, VCAN, VEGFC, XIST
